Organism: Homo sapiens
Source: Harmonizome dataset Carcinogenome Chemical Perturbation Carcinogenicity Signatures
Set type: small molecule perturbation
Association: gene-small molecule perturbation associations by differential expression of gene following small molecule perturbation
Measurement: gene expression by L1000 assay

Increased expression (1000):
INPP1, ABHD4, BLCAP, P4HA2, H2BC21, CCDC92, POLD4, DDB2, NOTCH1, MCOLN1, H2BC12, FOSL1, CPSF4, NR1H2, GNAI1, IGFBP3, LRP10, TIMP2, CTSD, TRAPPC6A, CXCR4, DFFA, EGR1, GPC1, GADD45A,
EDN1, MVP, RFNG, DUSP14, PPP1R13B, PMAIP1, ZFP36, SOX2, TUBB6, ROBO3, UBE2L6, PRKCQ, IFNAR1, TNIP1, ADGRG1, TERF2IP, DNAJB2, CHAC1, LSR, P4HTM, C2CD2L, RIPK1, TERT, STX4, MAD2L1BP,
PLA2G15, PRKCD, GHR, CIAO3, HSPA1A, SOCS2, PIK3CA, MICALL1, NFKBIE, ETS1, TESK1, FUT1, SMIM40, TENT4A, NPDC1, CGRRF1, TBPL1, ARL4C, PTK2B, SGCB, MLLT11, ZNF79, HSPB1, MMP2, UFM1,
CCNA1, TOR1A, CEBPZ, ITFG1, S100A13, H1-2, TRIM8, PLA2G4A, GFOD1, TIGAR, PIGT, CTSL, PTK2, TRIM13, RBM15B, UBE2Q1, TCEA2, NIT1, FPGS, ZW10, TFAP2A, ZKSCAN4, MOK, LCN2, SLC27A3,
IL4R, TGFB1I1, CEBPD, BECN1, H2AC25, TREM1, RALGDS, JUN, ANKRA2, KDM5A, EED, DGKA, H2AC7, PLK3, MEST, PPIE, SCPEP1, PHLDA3, PTPRF, MTCH1, GRN, IER3, CSNK1G1, DPH2, PHF1,
LRPAP1, DYRK3, FOXO4, H2AC6, SESN1, ARMCX4, MYLIP, SH3BP5, HLX, ARAP3, TPBG, THSD1, H2AC19, IL1B, ALAS1, NOL3, HPSE, TREM2, CYB561, IPO13, SLFN12, PI4K2A, CALHM2, MMRN2, RNF25,
VPS28, CNPY4, GABARAPL1, SCAND1, PARP6, FRS2, PTPRE, FLT1, BCAS2, SLCO3A1, KCNJ2, MOCS1, RNF139, NUDT9, SNX7, PNRC1, PRKX, NT5E, FASTKD5, GAS6, MRPL33, JAG2, RBM41, SETD1A, ZBTB43,
CPM, TSC22D3, YIPF3, TRIM11, CSNK1E, PRAF2, ABCG1, ANO10, TBXA2R, CIC, PTMS, TCF15, SMAD3, ZNF34, CDC42EP3, CNIH4, DUSP6, YPEL5, DNM1, ABCB6, ATP6V1B1, BACE2, MAP7D1, RNF122, ATG12,
EHD2, RGL2, ELF4, TSPYL2, DOK7, RALA, JCAD, SPI1, UBE2A, FAM246A, MRC1, MNT, EDN2, TAF1C, CSRNP2, TWIST1, NR3C1, ARID5B, HTRA1, FZD1, IL10RA, NCF2, ZNF362, RAC2, PSMD7,
CIRSR, UNC13A, EPN2, KHDC4, ELAVL3, SQOR, ACKR3, PLEC, AIRIM, CCRL2, CES2, BACE1, HDAC7, PLP2, MMP9, ENPP4, NOPCHAP1, TEX14, KHDRBS2, RPRM, ORMDL2, STK10, SNIP1, PTGS2, HAUS2,
RAI14, SNAI2, EMC3, MAFF, LYN, TRIB1, RTN2, RGCC, CRX, TNFSF9, SPSB1, EMC7, BEST2, CDR2L, UBQLN2, MAN2C1, PTPRK, SKIL, CD9, PSTPIP2, GOLT1B, ADO, PIK3R3, DDR1, THAP10,
ZNF646, SYNPO, ANGPTL2, STXBP2, CBR1, STON1, GPN2, NSUN3, MAF, TOMM34, MS4A4A, BBC3, RAB11FIP2, ZSCAN9, CHP2, XRCC2, FCER1G, SERINC1, SMG8, CAMK1D, RUSC2, TES, MSI1, SYP, TMEM212,
CCDC71, RTL8A, ROM1, DBF4B, IER5, GPER1, CAPN1, CRBN, ASCC3, YJU2B, THSD4, DUSP11, NAB2, RALB, VAV1, TMEM59, PPM1E, TLK2, BAMBI, SLC6A3, THBD, LPAR2, FAIM, H2BC5, CYP11B2,
VEZT, TACR2, PPP1R14D, GBX2, HEATR6, NVL, PPM1D, SCD5, ITGA5, S100A10, BTG1, HUNK, GPR87, PTPN7, TP53I3, TXNL4B, RIC8A, HSD3B2, ARHGEF17, ADGRD2, GSDME, AMOTL2, CAVIN1, NFKBIL1, HECTD3,
GPATCH8, PTPRS, KIAA1614, PRPF3, KCNJ5, EIF1B, CSAD, KIFBP, SNX13, LILRB4, IL17RA, APOBR, GADD45B, PAGE1, CDKL3, ALOX15B, MYO5A, NDRG1, EPAS1, HMX1, OLFM4, ACVRL1, RAB38, MKNK1, CHST5,
SHC1, RRS1, LAP3, AMIGO2, CARD10, SIN3B, ABCC10, WBP4, IQCC, BPNT2, AGPAT4, CA7, ZNF180, ICAM5, CAVIN3, TLR3, DPYSL3, FDX1, BZW2, TRIM22, LPAR3, HLA-E, ALX3, PPP1R13L, AP3B2,
PRR15L, KIR3DL3, DYRK1B, SIRPA, ATP1B1, IL11, TBC1D17, EFNB1, HCFC2, SDK2, MMP24OS, CLEC1B, CAMTA2, SERTAD3, MID2, FABP2, KLF7, KDM5C, TYW2, BRME1, DIPK2B, POLH, ITGAM, SPEG, DMWD,
NRP1, NHLH1, GHRH, HSPBAP1, EVI2A, RAB8B, CCNT1, RNFT1-DT, ULK1, BTG2, ZNF557, ZBTB22, PTP4A3, MBD1, PHF20L1, ZNF611, ARHGEF2, PNKP, EGLN3, SDC4, ZKSCAN3, RING1, DCSTAMP, DKK3, FOXJ3,
XPC, SRP19, TNFAIP8L2-SCNM1, ADAMTSL2, CSF3, ELMO3, ETV7, MAPK7, ZNF276, KHDC1L, DEGS1, MARCHF2, LOC127933115, NUCB1, TRIAP1, TRAPPC14, BTG3, ESM1, RLF, GNAT1, APBB1, VPS52, METTL22, ZNF224, ZC3H12A,
CRMP1, KLHL20, ENTPD2, DNAJB5, ANGPT2, VPS11, ATMIN, MAU2, SCN4A, AOX1, EFR3B, MYCL, CCL1, SAYSD1, OSER1, RAB3B, KDM6B, SEMA3F, MSR1, AGRP, STEAP1B, COL7A1, STBD1, SARM1, HPS6,
IKZF4, CYTH2, UBE2H, CDH22, UBXN7, HSF2BP, AOC1, FAM110D, TDP2, RIMBP2, GUCA2A, C3AR1, SCGB2A1, ADAM17, ELMO2, SFRP5, EMCN, MEA1, USP3, TASL, CELSR2, TAF5L, GPR65, ULBP2, CASP10,
TGFB1, SCN1B, ERCC5, CLCN1, TSHZ2, CDKN2B, MUC2, PROCR, RNF13, NOTCH4, ZNF816, ZNF7, NPTX2, KIR3DL2, CD52, EXT1, DSE, KDR, APH1B, TEAD3, PLPP1, CRLF2, LOC102725023, MIDEAS, ACTL8,
ZNF394, ADAM30, CLIC5, H2BC4, PORCN, CEMP1, H2BC9, KCTD17, NHLH2, TKTL1, ADRB2, OPN1MW3, ZNF574, PLAUR, GJB5, EID1, ASTE1, TRIM38, DBNDD2, IRX4, SLC30A1, HSPA1B, PRRG2, PIP5K1A, BAX,
ANXA11, CYP17A1, PIK3IP1, LOC102723713, CREBL2, COL4A6, TMEM143, SSTR3, ZNF467, CHIT1, THBS3, DSTYK, LIN37, PSG5, ALDH1A3, ARSA, ZNF500, CDIP1, ZNF331, CTNNAL1, ARHGAP25, ZNF35, EML3, GRB7, PCDH12,
SAA2, CD177, MAP2K1, FOSL2, SLC15A3, PSG7, MOSPD1, CDK9, ZFR2, CDCP1, TBCC, MAPK8, PCDH8, ARL4D, IL2RA, ID2, ACE, GBE1, EOGT, RTL8C, HECA, KIR2DS2, WRNIP1, QRICH1, ZNF155,
PTCD2, SCHIP1, KLHL21, MECOM, DLGAP4, CAV1, XCL1, TEK, TMEM35A, MAGEA8, TRIM45, ESR2, NOCT, FMNL1, ACYP2, MDM2, CACNB3, GPAA1, PSMB10, ZNF219, CRYBB1, CPLX3, MAPK13, PFKFB3, PLCH2,
MUC13, CALCRL, RASA2, ZNF222, WDR26, KLHL24, ADAMDEC1, CEMIP2, BDKRB1, KLRB1, SLC4A1AP, ZNF223, GM2A, PDLIM7, ATOSB, CATSPER2, HBEGF, ANKRD11, GREM1, SCN3A, CYCS, LOC124906280, RSF1, SH2D3A, SLC25A28,
WLS, TBX5, TLE3, SHARPIN, OSGIN1, GPSM3, RNLS, GTF2B, PPP1R2C, MEF2D, ST3GAL5, ROGDI, BAG3, RAD52, FOXD1, SLC7A10, SMAD6, CCDC57, GRIN2A, MAGEA11, G6PC2, SORBS3, CD44, VSX1, ST18,
CHRNE, DNAH2, METTL25B, SPIN2A, SLC1A7, ZNF14, PCDH1, MPC2, ACTR8, RAB21, OSTF1, ZG16, ARNT2, DAPP1, RBM48, GNL1, ADGRL4, BARX1, RIN2, ADAM15, HABP4, RGS16, PLEKHM2, NTAN1, TRIM21,
DNAAF3, KLHL36, NME8, ZBTB7A, DNAJB4, GNAT2, RRAS, CELF3, CLCA1, CCL2, TEX11, TNFSF14, GBA1, KLKB1, BNIP2, JAG1, PSMB8, OPRD1, IL15RA, RAI2, PRKAA1, RAPGEF4, RASAL2, PRKACG, CFB,
PLEK2, PLEKHO2, PTPN4, MUC1, DLK2, PRAMEF10, IMPG2, GPR183, RHEX, PDE9A, SNAPC2, TNFRSF13B, TMSB15B, SRD5A2, PKM, PSG4, CASP2, NUDT11, CCSER2, GJA1, TRIM23, CAB39L, CHRM2, FRMD4B, HOXD3,
MYOZ3, BICD1, FGFR2, KIAA0408, ZNF205, MAPKAPK2, PPP1R16B, PLAG1, PROZ, FGF18, NKX6-1, SULT4A1, PSMC5, MYH9, SLC9A3, RIOK3, HPCAL4, ITGA9, BDKRB2, SMNDC1, APOL6, GIMAP6, ANXA8L1, VCPIP1, WDR5B,
BICRA, CFLAR, THSD7A, MMP28, VPS35L, COQ8B, ARMCX5-GPRASP2, CYP11B1, IGFALS, GPR63, FAABTP, PLXNB1, OLFML2A, TFIP11, MAN2B1, SCARF1, RIPK4, CLCF1, MAPKBP1, COLQ, BCAM, RNF115, ZNF286A, TWF2, CST8,
SRP14, TRPM6, OR2C1, OR7C2, FLT3LG, PACSIN1, IL18RAP, PFDN1, IRS2, NUAK1, GJA8, SLC39A2, MYNN, RIN1, NEO1, SLC28A2, TCIRG1, RGS10, PPP2R3A, TNFRSF6B, RBM22, SLC10A3, KIR2DL4, COG7, MSRA,
ARPC2, APOBEC3G, CD47, CCL7, TSPAN12, L3MBTL1, ISCU, ANGPTL4, HCK, NTRK1, NABP1, ARHGAP33, ZNF226, BMP1, LAMA5, TIMM50, AVPI1, GABRD, GPRC5D, NPFFR1, KBTBD2, DNTTIP2, PCDHA10, NGF, PLD3,
LHB, SLAMF8, KIF21B, MFGE8, RFX5, TMEM259, ZNG1A, TRPM4, TMEM115, DNAJA3, PMS2, MMAB, LDOC1, GLI1, ADAM23, JOSD1, OXCT2, NTF3, HINFP, CACNA1C, PRX, ZNF212, MAP3K11, PHLDA2, SNX15,
PRSS21, ATP8B1, DOHH, TJAP1, PIWIL2, ELL2, KATNIP, ZBTB38, ATG16L1, PIK3R2, MZF1, SPSB3, INKA2, PDCL, PSG9, GIPC1, MYOF, KIR3DL1, FASLG, VEGFA, RBP3, MMP1, LHFPL6, INPP5K, ZNF197,
APOL3, PXDN, RASA4, SAP30BP, OGA, EEF1AKMT4-ECE2, GMFG, ANKRD10, LPCAT4, BRD2, KIR2DS4, MEP1B, GPR45, CDIPT, AKAP8L, FURIN, ZBTB17, RND3, ITFG2, MBOAT7, PPARD, CYP27B1, LAIR1, DCLRE1B, ZNF227,
WHR1, RNF186, SPATA7, RIPPLY2-CYB5R4, EGFL8, TSC2, MBTD1, HOXC13, IGSF6, SLC8B1, ZSCAN16, H2BC11, PDIA3, SLC30A4, PRKRIP1, TOE1, MAGEH1, ARSD, ZSCAN26, AIFM2, UTP25, ABCA1, SPNS1, HAND2, WDR47,
RBKS, LY6G6C, GCC1, LPXN, MSLN, TOR4A, SLC1A3, LTK, DGKB, KCNAB1, RNF40, POLR3C, KANK3, HRK, GTPBP8, CITED2, MRPL57, LOC102724023, RTP4, LYRM2, KDM6A, GALNS, LOC124900275, TRIT1, GCNT4

Decreased expression (774):
ETFB, PSMG1, RPIA, MELK, LBR, PYCR1, HMGA2, MYC, PLEKHJ1, PARP1, PCBD1, CDC20, TCTN1, POLE2, PCCB, PLK1, B4GAT1, TCERG1, LOC124907782, STMN1, PGM1, LPGAT1, CCNA2, AARS1, SUV39H1,
EIF4EBP1, GET1, GLOD4, CEBPA, ENOPH1, BLMH, SLC25A13, PECR, LYPLA1, USP6NL, MYBL2, RPS4Y1, NUP85, STAMBP, LAGE3, CDK4, MRPL12, G3BP1, LSM6, SOAT2, NT5DC2, MRPS2, UGDH, POLR2I, TOP2A,
NCK2, ANXA7, EPB41L2, AKR7A2, DCK, NNT, DHX29, STUB1, CNDP2, TRAPPC3, FGFR4, TIMM9, RFC2, POLR1A, PCK2, CHEK2, AMDHD2, PHGDH, NIPSNAP1, HACD3, RBM14-RBM4, PLS1, KIF14, MAP3K4, HSD17B10,
HEATR1, FDFT1, PAICS, TLCD3A, HMGCS1, PAFAH1B3, XPNPEP1, CDK1, TATDN2, SLC5A6, CHMP6, TFDP1, ALG6, VASH2, ARFIP2, DNM1L, KIF15, TRAK2, CCNB2, CCT7, ANKRD17, ITGAE, CHAF1B, IDH1, TIMM17B,
SCCPDH, PSRC1, DAG1, IDE, TMEM97, RUVBL1, ELAVL1, AFG3L2, SLC35F2, UBE2C, MSH2, HAT1, DLGAP5, PCYT2, DNMT1, ANKRD27, DCTD, PROS1, GMDS, PPM1H, MRPL19, CD320, LDHD, CLTA, XPO1,
PEBP1, MSH6, EMID1, TACC3, MTA1, TMED10, GCAT, TIMELESS, KDELR2, TPM1, ATP7B, SLC27A5, MIS18A, VRK2, AHSG, CDK6, CDC25B, ABL1, ICAM3, ANAPC1, CLIC4, STOML2, ABCE1, PHKB, DDX3Y,
PSME1, AGMAT, SRMS, MRPS16, QPRT, CLTC, ERO1A, MCM5, BCL7B, SNRPA, SEPHS1, IFRD2, BIRC5, RSU1, PTGES3, TESC, CCT4, ITIH2, APOH, POLA1, EML4, ASGR1, KIF2C, HNRNPF, SNRNP25,
POLA2, EPRS1, TIA1, DCPS, COPZ1, MPZL1, U2SURP, SLC43A1, NUP43, HMMR, MAD2L1, PYGL, KIF4A, SLC25A10, MARCKSL1, ASPSCR1, CDC6, SPAG4, PDS5A, ERBB3, ABCD3, UROS, FKBP3, TXNDC5, DEPDC1,
LRRC20, RRP1B, CHMP4B, HS2ST1, XPOT, ACAA1, PFAS, HNRNPM, IMPA2, RBBP4, SERPINC1, CHEK1, DONSON, CTPS2, CENPX, TRIP13, PCNA, DAZAP1, NENF, PCDHB11, NCAPH, TMEM109, APTX, STAP2, YARS1,
COASY, SDF2L1, LYZ, CASC3, HDAC1, TFB1M, PMPCA, SLC37A4, SORL1, TIMCC, COBL, PBK, HKDC1, HNRNPA2B1, VRK1, MCM10, MLLT10, ANAPC15, DHRS2, PAXIP1, DCXR, ALDOC, SLC17A9, SMC4, MUC7,
DHFR, PARPBP, NME4, SPC25, DHRS11, GLRX5, NCAPG2, LSM7, APOA2, HNRNPA3, C5, YKT6, HMGN1, XPO7, UCHL5, AP1AR, BLM, FABP5, LARP1, LRBA, CENPA, RITA1, SNRPD3, AMBP, APOM,
PNN, AURKA, CHPT1, CSE1L, GAS2, SERPINA3, CEP83, DNAAF2, SERPIND1, TMEM147, CEP192, MPHOSPH9, ICMT, GTF2E2, SAA4, HSPD1, DCP2, SKIC8, CCNF, UBE2L3, MTHFD1, NASP, PGAM4, UBR7, PHKA1,
SMARCC1, PPIF, CDC45, NUDCD3, CCDC86, NFE2, TBC1D10C, DHTKD1, TBX2, TTF2, UBE3C, CRTAP, FBXO7, ELP4, ASF1B, GCSH, FAHD2A, PIGN, HMGCR, LSM2, USP1, ATP5MC1, TMA16, YIF1A, SEC16A,
DMAC2L, PSMA3, RFC3, QDPR, CCT6A, PIP5K1B, NSMCE4A, AKT1, WDR18, TRMT11, PMS1, CDKN3, SACM1L, VPS26A, AACS, MCUR1, GALNT1, PPIP5K2, TPX2, CHKA, COL9A3, IGFBP1, CHAF1A, NBAS, MRPL23,
ALDH18A1, PRC1, DDX46, UXT, MNAT1, DTYMK, OIP5, EMC9, SRSF3, ITGB5, SHMT2, SIPA1L1, SCARB1, SKA1, NPM3, GALK1, GNE, CHIC2, DSCC1, EXO1, CADPS2, RACGAP1, MACF1, PLEKHB1, PLK4,
BORA, GMPPA, SMARCB1, SIGMAR1, ARL6IP4, GOLGA3, PLCXD1, DDX54, TTC27, ZMYM4, EVL, PRKDC, MTCH2, MRS2, ZBED1, PHB1, COQ3, MRPS30, CRCT1, LARS2, APOC3, B4GALT6, MRPL3, DNMT3B, HMGB2,
SRBD1, SELE, NFIL3, YTHDF1, PGAP2, PRMT3, RABGAP1L, BAHCC1, PEPD, CPB2, MAGED1, TMEM123, NUP133, PUM2, GNPDA1, POLR3K, MBNL3, PUM3, CCS, CAPRIN1, KIF11, ZNF106, CERK, AKR1D1, ENO1,
GNAS, GAMT, WDR12, RNF38, INPP5A, ASNS, CDCA3, UQCR10, TALDO1, ECHS1, GUF1, MYO10, POP5, GFPT1, STATH, GPC3, PCM1, UTP20, LAS1L, RTRAF, FOCAD, GPHN, SRSF9, OXA1L, ZWINT,
HDAC2, FAAP100, SRP72, ASPM, WASF3, RAB15, HNRNPD, PHLPP1, PRUNE1, PSMC6, GLB1L2, GRSF1, KIAA0586, EIF4ENIF1, MRPL35, PTP4A2, TIMM13, GTPBP6, SEH1L, EIF3B, PUS1, DHRS4, PRH1, KIF18B, GRHPR,
DFFB, FAM216A, MCRS1, FEN1, CKAP5, TK1, GDI2, IARS2, FBF1, TUBG1, DCPH1, TBC1D16, SORD, SUZ12, LYPLA1-TCEA1, MPST, SLIRP, FBL, HBQ1, CEP43, MAP3K1, NOLC1, C1QBP, BIRC2, PDCD5,
CERS1, CASP3, ANAPC5, SLC6A14, NEK4, BUD23, S100B, GINS2, TMEM50A, F7, USO1, SEC23IP, VDAC1, RPA3, PAH, CDT1, PHF10, PIP4K2A, SERPINF1, ADI1, MYBPC1, NUDT1, RCC1L, SLC19A2, ERP29,
FBXO11, ERH, PPP4R1, SNX5, LTBP1, CLN6, FARP1, AHSA1, NUDT3, CAMKK2, RPL36AL, NSF, DCAF17, PACSIN2, CBX5, RTCB, COPB2, VCP, ANP32B, ACOT2, PTER, PPIH, PARP2, RRAGA, MGA,
FIRRM, PANK3, POLR2F, JPT1, CPED1, LTF, GLYAT, BCLAF1, ATOX1, CENPS-CORT, HNRNPDL, MLH3, PIGH, GSTM5, RAMP3, COPS7A, DYNLL1, RGN, FAM193A, NAT10, MRPL11, DNAJC9, ETV4, IFT81, FLT3,
GTF2H5, MTTP, TEDC2, CX3CL1, CSTF3, ENTR1, TIPIN, RTN3, SERP1, PRPF38B, GPD1L, OAZ1, SERBP1, MIS18BP1, MRPL42, SMARCA4, PRSS58, ACYP1, HPD, CTBP1, AKAP11, CHD1L, SNUPN, ACOX3, PIERCE1,
NR2F1, PRPSAP1, PEF1, CCT3, NSD2, MCM7, HBG1, PKIG, SOX10, HMGB1, NDUFB6, ARHGEF10L, PRODH, MRPS7, ARHGAP5, DNPH1, MPC1, CAVIN2, NUP37, KIF20B, GK, IPO5, NDUFV1, RLIG1, SLC2A2,
PA2G4, RPS6KA3, DKC1, USP39, HSD17B11, RMI1, BNIP3, MDH2, DUSP9, RHOT1, TOP2B, KDM3B, NEK2, C1GALT1, DHRS1, BCKDHB, GAR1, FXN, CBFB, NFKBIB, PRSS2, CHI3L2, VWA8, SNF8, SLK,
SERPINA10, HDAC6, PDIA5, A1CF, VDAC3, PRPS2, KAZALD1, PDSS1, LYL1, PRMT5, LMNB1, SULT2A1, ARHGAP19, TMX1, GFUS, NECTIN4, SLC2A10, LIPC, DBF4, PDE3B, NPAS2, CDK2AP1, PSPH, HAUS7, GNAZ,
GCN1, POLR1E, NUS1, TXLNG, CENPM, LMAN1, NLE1, WASHC4, FNBP1L, SLC25A20, TDP1, AQP5, SERPINA6, ATAD2, BUB1, PIMREG, NUP93, NOC3L, SRSF2, NUP210, NEDD8, QSER1, LRIG3, LIME1, ATP6V0E2,
ENOSF1, CXCL8, THG1L, PTBP1, ELF5, VCAM1, UGT2B28, PRDX1, POLD2, GPS1, CNPY2, PPARG, HYOU1, UXS1, EXOSC9, HDAC3, HERPUD1, HOOK1, PDHA1, KLK12, RSAD1, SAE1, AURKB, SHCBP1, RNASE4,
THAP7, NDUFS7, SERPINA7, ATP5F1A, HEATR3, SSRP1, SLC2A4RG, MED28, NIT2, IGLL1, PHB2, HADH, UNG, KIF18A, PUS7, APEH, NARS1, ANG, CASP7, FIBP, SUPT16H, RIOX2, MDN1, ACADSB, GTF2I,
TMED3, PTPN11, MRPS17, DICER1, P2RX5, IARS1, HSPA14, SERPINA2, TSLIG3A, SEPTIN8, GOLPH3, SEC61A1, EEIG1, HARS1, CTDNEP1, ITIH3, HGD, CRLF3, KAT5, ADD1, APOA1, PTCD3, TIMM23, WDR77

Gene list: CRCGN010_HEPG2_24H:C22
mitoxantrone 2.5 um perturbation at 24 h in HEPG2 (Carcinogenome)
